Organism: Homo sapiens
Source: Enrichr library LINCS L1000 Chem Pert Consensus Sigs
Set type: genes differentially expressed after treatment with a drug or compound
Resource: https://maayanlab.cloud/sigcom-lincs/#/Download

Up-regulated or higher (241):
ACTN4, ADCY9, ADGRF5, ADGRG2, AGTR1, AK1, ALCAM, ALOX5AP, ANGPT1, ANPEP, AOC1, APOD, AQP8, ARL4A, ASPM, ATF7IP, ATP1A1, AURKA, AUTS2, AZGP1, BAZ1A, BEX3, BIRC3, BTN3A2, BTN3A3,
BUB1, CA12, CALML5, CAPNS1, CASP7, CCL5, CCN1, CCNA2, CCNB1, CD177, CD93, CDA, CDC42EP3, CDH1, CDH11, CDKN2C, CEACAM1, CEACAM5, CEACAM6, CFH, CH25H, CHRDL1, CLC, CLEC2B, CLU,
COBL, COCH, CP, CREBBP, CRELD2, CRISP3, CRYAB, CSNK1D, CST7, CXCL13, CXCL14, CYB561, DCLK1, DDX60, DKK1, DLC1, DLGAP5, DNTTIP2, EGF, EGR3, EMP2, ENPP2, ETNK1, FABP1, FCER1G,
FCGBP, FCRL2, GBP1, GCLM, GLCE, GPM6B, GSE1, GUCA2A, HERC6, HMGCS2, HPGD, HSD11B2, HSPB8, IDO1, IFI27, IFI44, IFI44L, IFIH1, IFIT1, IFIT3, IFITM1, IGFBP4, IL7, INSM1, ISG15,
JADE2, JAM3, KAZN, KCNK5, KCNN4, KCTD9, KIF20A, KRT15, KRT19, KRT20, KRT23, LAMA4, LAMP3, LMNB1, LTF, LY6E, LY75, MAD2L1, MANSC1, MAP3K5, MAP7, MARCKS, MB, MBNL1, MEP1A,
MGLL, MLPH, MMP9, MSRB1, MTERF3, MVP, MX1, MX2, MYBPC1, MYL5, NAAA, NBN, NDC80, NEBL, NEFH, NELL2, NFATC3, NID1, NKG7, NLGN4X, NNMT, NOP16, NPY1R, NUP62, OGFRL1,
OLFM1, OXTR, P3H2, PADI2, PARVB, PEG10, PENK, PGAM1, PHLDA2, PIGB, PIP, PLBD1, PLK1, PLK2, PLPP1, PLXNB2, PODXL, POLR2I, PPDPF, PQBP1, PRC1, PRG2, PRR7, PSMB8, PTDSS1,
PTGS2, PTX3, PYCARD, RAD51C, RALGDS, REEP1, RET, RHOB, RHOBTB3, RUNX3, S100A12, SCGB2A2, SDC2, SELENBP1, SELENOW, SERPINE2, SETD5, SLC1A1, SLC26A2, SLC26A3, SLC27A2, SLC39A8, SLITRK5, SMAD3, SOX9,
SP110, SPAG1, SPAG5, SPC25, SPTSSA, STEAP1, STEAP3, SYNGR3, SYT1, TARP, TBC1D8, TBC1D9, TCF25, TEAD4, TENT5A, TFAP2C, TFF1, TFF3, TFPI, TGFB1, TGFBR2, TGFBR3, THBD, TMEM131, TMSB15A,
TNNC1, TOB2, TOX3, TPBG, TRIM22, TRIM28, TTN, TUBB2B, TUBB6, UBE2S, USP18, USP22, VPS28, WFDC1, XCL1, YWHAE

Down-regulated or lower (244):
ABHD4, ABLIM1, ACO1, ADA, ADAM9, ADH5, ADNP2, AKR7A3, ALDH6A1, AMIGO2, ANO1, AP3M2, AQP9, AREL1, ARHGEF4, ARHGEF40, ASB13, ASNS, ASPH, ASPN, ATF3, ATP13A3, ATP2A2, AVPI1, BBX,
BET1, BHLHE41, BHMT2, BLNK, C1QTNF3, CASP2, CCL18, CCNB1IP1, CCND2, CD84, CDCA4, CDH2, CEMIP, CEP57, CHAC1, CHCHD7, CHD7, CHIC2, CILP, CITED1, CLDN10, COG5, COL11A1, COL1A1, COL4A5,
COL5A2, COL9A2, COPA, CPB1, CPS1, CREB5, CREM, CRYL1, CSRP1, CTNNB1, CTSK, CTSV, CXADR, CYBB, CYP2E1, DACT1, DAZAP2, DDIT4, DDX3Y, DHDDS, DICER1, DNTT, EFR3A, EGFL6, EIF2S3,
EIF5A, ELK3, EMX2, EPS15, ERG28, EVI2A, F3, FBN2, FBXO21, FGG, FKBP11, FN1, FOXF1, FRMD4B, FZD2, FZD3, GINS1, GLUD1, GNA15, GNAS, GOLGA7, GPX1, GSAP, GSDME, GSTZ1,
HACD3, HLA-DQA1, HLF, HMGCS1, HOPX, HS3ST2, HSD11B1, HSD17B12, HSPA13, HSPA1A, IDH1, IDI1, IKZF1, IL1RN, IQGAP2, JAG1, JMJD1C, KCNJ16, KCNJ2, KDM5D, KRT17, KRT7, LDHB, LGR5, LIPF,
LMCD1, LOXL2, MCOLN1, MDFIC, MEIS1, MFAP2, MMP11, MRC2, MRPL3, MRPS16, MS4A4A, MTMR11, MTRR, MUC5AC, MXRA5, MYH10, MYRF, NAP1L2, NARS2, NDN, NKAPD1, NXN, OAT, PBRM1, PBX1,
PDIA4, PHYH, PI3, PIK3CD, PLAAT3, PLAT, PLTP, PMEPA1, PNMA8A, PRDX3, PRKCA, PRKD3, PSAT1, PTN, PTPRD, PTPRE, QPCT, RAD9A, RAG1, RAMP1, RBM34, RBP1, RBP4, RCBTB1, REG1A,
REG3A, RFC5, RGS2, RHOBTB1, RHOQ, RNF13, RPS4Y1, RRP12, S100A2, SAT1, SCD, SCG5, SEL1L, SERINC3, SERPINA4, SERPINB2, SERPINB7, SGPL1, SH3GL3, SHMT2, SHTN1, SIK1, SLC11A2, SLC16A1, SLC47A1,
SLC75A1, SNX10, SOX15, SPARC, SPCS1, SPRR3, SRC, SRPX2, SRSF5, SRSF6, SSR3, SUB1, SULF1, TAF1D, TBX3, TES, THBS2, THEMIS2, TLE4, TLR4, TMEM123, TMEM230, TMEM45A, TOX, TRAM1,
TRIM2, TRMT112, TRMT2B, TUFT1, UBE3C, UCP2, UPK1B, VCAN, VIM, VPS72, VTCN1, WASHC4, WSB1, WT1, XPOT, YPEL5, ZDHHC6, ZNF365, ZNF423

Gene set: baccatin-III
